Organism: Mus musculus
Source: Enrichr library HDSigDB Mouse 2021
Set type: gene signatures collected for Huntington's disease research
Resource: https://www.hdinhd.org/

Genes (70):
- Acp1 (acid phosphatase 1, soluble)
- Ahctf1 (AT hook containing transcription factor 1)
- Cap2 (cyclase associated actin cytoskeleton regulatory protein 2)
- Casp8ap2 (caspase 8 associated protein 2)
- Cbln1 (cerebellin 1 precursor protein)
- Cdadc1 (cytidine and dCMP deaminase domain containing 1)
- Cers4 (ceramide synthase 4)
- Clcn3 (chloride channel, voltage-sensitive 3)
- Cpq (carboxypeptidase Q)
- Crcp (calcitonin gene-related peptide-receptor component protein)
- Dcun1d1 (defective in cullin neddylation 1 domain containing 1)
- Dlg5 (discs large MAGUK scaffold protein 5)
- Dnajc5 (DnaJ heat shock protein family (Hsp40) member C5)
- Dtna (dystrobrevin alpha)
- Eftud2 (elongation factor Tu GTP binding domain containing 2)
- Enpep (glutamyl aminopeptidase)
- Ets1 (Ets proto-oncogene 1, transcription factor)
- Fnbp4 (formin binding protein 4)
- Gng12 (guanine nucleotide binding protein (G protein), gamma 12)
- Gria1 (glutamate receptor, ionotropic, AMPA1 (alpha 1))
- Gsdme (gasdermin E)
- Gtf3c2 (general transcription factor IIIC, polypeptide 2, beta)
- Heatr5b (HEAT repeat containing 5B)
- Hnrnpa1 (heterogeneous nuclear ribonucleoprotein A1)
- Hpca (hippocalcin)
- Hus1 (HUS1 checkpoint clamp component)
- Kdm2b (lysine (K)-specific demethylase 2B)
- Kmt5b (lysine methyltransferase 5B)
- Letm1 (leucine zipper-EF-hand containing transmembrane protein 1)
- Luc7l2 (LUC7-like 2 (S. cerevisiae))
- Maged2 (MAGE family member D2)
- Magohb (mago homolog B, exon junction complex core component)
- Mboat7 (membrane bound O-acyltransferase domain containing 7)
- Mkrn1 (makorin, ring finger protein, 1)
- Mprip (myosin phosphatase Rho interacting protein)
- Mrpl15 (mitochondrial ribosomal protein L15)
- Mynn (myoneurin)
- Myo5b (myosin VB)
- Nfyb (nuclear transcription factor-Y beta)
- Nhsl1 (NHS like 1)
- Nisch (nischarin)
- Npy (neuropeptide Y)
- Oser1 (oxidative stress responsive serine rich 1)
- Pdgfra (platelet derived growth factor receptor, alpha polypeptide)
- Piga (phosphatidylinositol glycan anchor biosynthesis, class A)
- Plagl1 (pleiomorphic adenoma gene-like 1)
- Plpp1 (phospholipid phosphatase 1)
- Rap2c (RAP2C, member of RAS oncogene family)
- Rbbp6 (retinoblastoma binding protein 6, ubiquitin ligase)
- Riok3 (RIO kinase 3)
- Rnf146 (ring finger protein 146)
- Rrs1 (ribosome biogenesis regulator 1)
- Sec24c (SEC24 homolog C, COPII coat complex component)
- Skp2 (S-phase kinase-associated protein 2)
- Slc13a3 (solute carrier family 13 (sodium-dependent dicarboxylate transporter), member 3)
- Slc17a6 (solute carrier family 17 (sodium-dependent inorganic phosphate cotransporter), member 6)
- Slc25a53 (solute carrier family 25, member 53)
- Snapin (SNAP-associated protein)
- Sox4 (SRY (sex determining region Y)-box 4)
- Spcs2 (signal peptidase complex subunit 2 homolog (S. cerevisiae))
- Sst (somatostatin)
- St6gal1 (beta galactoside alpha 2,6 sialyltransferase 1)
- Tada1 (transcriptional adaptor 1)
- Tafa5 (TAFA chemokine like family member 5)
- Tnfrsf21 (tumor necrosis factor receptor superfamily, member 21)
- Trappc5 (trafficking protein particle complex 5)
- Trpc6 (transient receptor potential cation channel, subfamily C, member 6)
- Tsr2 (TSR2 20S rRNA accumulation)
- Tug1 (taurine upregulated gene 1)
- Umps (uridine monophosphate synthetase)

Set: Genes Up-Regulated In Somato-Sensory Vs Motor Neurons PMID17005859
Study: PMID:17005859
